Silenced gene: SLC4A3
Species: Homo sapiens
Database: CM4AI KOLF21J CRISPRi Gene Perturbation Atlas, Harmonizome

Up-regulated genes (237):
BACH2, DYNC2LI1, WFDC9, STING1, SLC47A2, CYREN, CTSE, RBM24, MLANA, LOC122455342, KCNAB3, EGR3, DDX43, IGSF23, FOSB, CCDC170, SPAG6, HS3ST6, EPHA10, RNF151, CFAP299, SMOC1, SLC6A1, RALYL, MYOZ2,
CMTM2, CRYBA1, SLC22A16, ACOT1, ICAM5, PEBP4, LRRC23, NAT16, CLIC2, LMNB1, BDKRB1, PKD2L1, DLL4, AKR1B15, DCTN2, CCDC154, LDLRAD2, BZW2, MUSTN1, HDGFL2, TRPM1, TSPAN19, CCN5, DCLK2, C10orf53,
SLC2A2, GJC2, RASAL3, SLC6A18, KIFBP, POU4F1, IFT140, FAM131C, MED29, PCDHA3, CDH19, ZNF575, NKX3-1, SMTN, TRIM17, C1QTNF9B, HNRNPL, KCNK9, LGSN, SERPINI2, DHH, INSL6, LZTS2, THPO, H1-5,
PRDM7, TAF12, DEFB134, GRIN1, WFDC13, IL11RA, TPPP2, HOATZ, C1orf53, SLC12A4, KCNJ15, CC2D2B, PCDHB11, PRR4, SFXN3, PTPN7, CREG2, SPATA24, NANOS3, GSK3B, DPF3, ACSM1, KLHL35, MMP13, TNMD,
ZAP70, GABRR3, USP9X, SV2C, EFNB1, OTOF, AMDHD1, TIGD2, UPK3A, POU3F2, SPAM1, CYP27B1, UPK3B, PCDHB14, THEM4, PUSL1, CD22, C9orf43, COPS7A, TMEM42, SUPV3L1, KCNG2, ZFP1, IRX5, CELF6,
S100A14, CLNK, GET4, IL17C, NID1, ASCL3, GARIN1A, CNTNAP4, GPR179, TMPRSS3, NFE2L3, IRAG2, NAP1L5, ABCB11, NRN1, S100A3, ARHGAP44, VAX2, CCDC42, MOB3A, C1QL2, OOSP1, TMEM229B, XPO4, TMEM191C,
HOMER1, CXCR4, PIK3R2, CSNK1A1, ZNF155, SVOP, CIP2A, MAPK11, GRAMD4, TF, SPAG8, BMP8B, CD300LG, NTN5, LHX6, C1orf146, GOLGA6B, ROM1, BMX, GOLGA8K, JTB, UBE3C, TMEM184C, SUPT20HL1, CHRNB3,
RHOXF2, ASAH2, RASGEF1A, GHRH, NFE2L1, TNNI3K, ANPEP, F8A3, FBXO40, BEX3, CD53, MEOX1, CSTA, FCER2, ANAPC4, LONRF3, GCNT3, ADCY4, MZB1, EMILIN2, BANF2, PTGDS, PARVG, ABTB1, RIIAD1,
ANXA8, GCM1, MED14, DYNAP, EXOSC2, C3orf80, MAB21L1, IGFL3, C20orf202, ALDH1A1, CSNK2A2IP, OPTC, HTRA3, DAO, PPP2CA, RETREG2, NBDY, CPB2, NRP1, SRGN, PNMA6F, VPREB3, RRP1, SLC37A2, DNLZ,
DNMT3L, ZC3H11B, LOC124904542, MTMR11, NLN, SFTPD, AKNA, SSTR5, SLC6A4, FOXA2, ACOD1, LGI1
